Mek Pi3K Combination Tgfα-Induced GSE52854 2
Mus musculus, Enrichr library RNAseq Automatic GEO Signatures Mouse

Study: GSE52854
Set type: genes differentially expressed between conditions of a GEO RNA-seq study

Up-regulated or higher (250):
Abhd11, Adcy7, Aif1, Ak2, Ak4, Alpk1, Ank, Ap3s1, Apoe, Atp11b, Atp5mk, Bcl3, Bhlhe22, Bhlhe40, Bloc1s2, Bmp1, Brd7, Btf3, C1qa, C1qb, C1qc, Cacybp, Ccdc80, Ccnl2, Ccp110,
Ccr1, Ccr5, Cd14, Cd164l2, Cdk4, Cdk8, Cdkn2a, Cebpa, Celf4, Cep43, Clk4, Col15a1, Col8a1, Commd3, Cox6c, Cox7c, Cox7c-ps1, Cpe, Cpox, Crebzf, Crispld1, Ctsc, Ctsh, Cygb, Cyp1b1,
Cyrib, Dcn, Dnm1, Eef1b2, Eif2s2, Eif5a, Emc6, Enpp1, Etv4, Fam180a, Fau, Fcgr2b, Fkbp5, Fstl1, Fut4, Fzd1, Gapdh, Gatm, Rgs16, Gm10401, Gm12138, Gm13341, Gm13408, Gm13461, Gm13841,
Gm14438, Gm15427, Gm4149, Gm43064, Gm44609, Gm5586, Gm6170, Gm8210, Gm9143, Gm9385, Gm9794, Gng5, Gnl3, Gnptab, Grb7, Grem1, H2aj, H2az1, Hc, Hibadh, Hic1, Hk2, Ifi202b, Il1rl2, Il34,
Inhba, Inhbb, Ints6l, Isyna1, Itm2a, Junb, Khdc4, Khdrbs3, L3hypdh, Lacc1, Lap3, Ldha, Lrfn4, Lrrc55, Lum, Maf, Mafb, Mal, Marchf7, Marcksl1, Mbip, Mcts1, Mdk, Memo1, Mif,
Ms4a6d, Ms4a7, Msr1, Mtmr11, Ndufc2, Nek6, Nfil3, Nfxl1, Nhs, Nphs1, Osmr, Pde1a, Pde7a, Pdgfc, Pgm2, Pi4k2b, Pim1, Piwil4, Pkdcc, Pla2g4a, Polr1c, Polr1d, Ppic, Ppp1r14b, Prune2,
Psrc1, Ptbp2, Ptgr3, Ptn, Ptp4a1, Rabggtb, Rbis, Rhou, Rnaset2a, Rnf149, Ror2, Rpl10, Rpl10a, Rpl12, Rpl13, Rpl13-ps6, Rpl14, Rpl15, Rpl17, Rpl18, Rpl22l1, Rpl23, Rpl24, Rpl27, Rpl27-ps3,
Rpl28, Rpl29, Rpl32, Rpl34-ps1, Rpl35, Rpl35a, Rpl35rt, Rpl36, Rpl36-ps12, Rpl36al, Rpl36a, Rpl37, Rpl37a, Rpl38, Rpl39, Rpl5, Rpl6, Rpl9, Rplp0, Rps10, Rps12-ps19, Rps13, Rps17, Rps19, Rps19-ps6, Rps2,
Rps2-ps10, Rps20, Rps21, Rps23, Rps26, Rps27a, Rps28, Rps5, Rps6kb1, Rps8, Rps8-ps2, Rps9, Sdf2l1, Spp1, Sh3bgrl2, Slc12a2, Slc15a2, Slc16a6, Gda, Slc26a9, Slc7a5, Snx7, Socs3, Spsb1, Ssbp1,
Sting1, Stk39, Syt6, Taf1d, Tank, Tc2n, Tceal9, Tdp2, Tgfbr1, Tha1, Thbs2, Tial1, Tlcd4, Tnc, Tnfaip8, Tomm20, Tpt1-ps5, Ube2b, Uqcr11, Vcan, Vmp1, Zc3h7a, Zfand6, Zfas1

Down-regulated or lower (250):
2900026A02Rik, Abi3bp, Ablim3, Ackr4, Actb, Acvrl1, Add3, Adgre5, Adgrg6, Adra1a, Adrb1, Afap1l1, Agpat4, Alas2, Aldh2, Alpl, Ankrd44, Ankrd50, Antxr2, Ap2a2, Arf3, Por, Arhgap21, Arhgap29, Arhgef10,
Arhgef15, Arhgef18, Arrb1, Asb1, Atp2a3, Atp6-ps, Atp6v0e2, Atxn1, Best3, Bmp3, Bmp6, Bpgm, C130074G19Rik, C2, Calcr, Casz1, Cavin1, Cavin2, Ccn5, Cd27, Cd93, Cdh5, Cers4, Chrdl1, Chst1,
Chst3, Clec1a, Clec3b, Clic3, Col12a1, Crim1, Cybrd1, Cyp2f2, Cyth3, Cyyr1, D430019H16Rik, Dgka, Dhcr24, Dlc1, Dmtn, Dpysl2, Dusp3, Ece1, Ednrb, Ehd2, Ehd4, Elmo1, Eml1, Eng, Erg,
Ets1, Fam169b, Fam171a1, Fam174b, Fam219a, Fam78a, Fbln5, Fech, Fgfr4, Fmo1, Fmo5, Fras1, Frmpd1, Gimap4, Glis2, Glp1r, Gm10052, Gm11346, Gm15387, Gm28437, Gm4202, Gm4617, Gm8203, Gpc3, Grap2,
Gsg1l, Gsn, Gstm1, Gstm2, H2-T24, Hba-a1, Hba-a2, Hbb-bs, Hbb-bt, Hpcal4, Hyal1, Ids, Ifi208, Igf1r, Igfbp5, Itga3, Itgb6, Itpkb, Jup, Kdr, Kif26b, Kitl, Lats2, Lifr, Lmntd1,
Lrp4, Ltbp4, Mab21l4, Maml2, Map4, Map6, Mcc, Meis1, Mfng, Mfsd6, Mmrn2, Mtss2, Muc6, Mvb12b, Myct1, Myh9, Myo10, Ncald, Nfia, Nfib, Nipal3, Nova2, Nuak1, Ogdh, Ogn,
Olfml1, Pcbp3, Pcdh1, Pcdh12, Pcdh18, Pcdhac2, Pcdhga10, Pced1b, Pde3a, Pgm5, Phactr1, Phactr2, Phf24, Pid1, Plpp3, Pltp, Plvap, Pnkd, Podn, Pou6f1, Pphln1, Ppp1r16b, Prdm8, Prelp, Prkce,
Prkcq, Ptgfr, Ptprm, Pxdn, Pmp22, Tns1, Rasgrp3, Reck, Rgs6, Ripor2, Samd4, Satb1, Scnn1b, Scnn1g, Scrn1, Sec14l3, Sema3b, Sema6a, Septin4, Sh3bp5, Sh3rf2, Sidt1, Sipa1l2, Slc1a4, Slc22a14,
Slc27a3, Slc44a2, Slc48a1, Slc52a3, Slc7a10, Slit2, Smarca2, Snca, Sod3, Specc1l, Spn, Spns2, Spock2, Spon1, Spta1, Stard8, Svep1, Tcf7, Tek, Tekt5, Tent5c, Tg, Tgfbr3, Thra, Thsd1,
Tie1, Tjp2, Tll1, Tln1, Tmcc3, Tnfrsf19, Tnik, Tns2, Tns3, Tpcn1, Trbc2, Tspan12, Tspan13, Tspan18, Tspan7, Ttc28, Ube2l6, Unc45b, Vegfa, Vegfd, Wasf3, Wif1, Wscd1, Zeb1, Zfp641
